SYT4
Homo sapiens, Harmonizome dataset CM4AI KOLF21J CRISPRi Gene Perturbation Atlas

synaptotagmin IV.  (NCBI Entrez Gene Database, 6860)

Set type: gene perturbation
Association: gene-gene perturbation associations by differential expression of gene A following perturbation of gene B
Measurement: gene expression by RNA-seq

Increased expression (222):
SPAM1, SMC1B, PRAM1, MORN5, COL20A1, TMIGD2, SLX1A, LEKR1, CYP2F1, C19orf38, CORO6, ABHD15, SHISA3, FGF20, DHRS9, SPAAR, GREP1, TMEM132E, MARCHF10, HJV, S100A14, CATSPER4, OTX1, BRINP3, SP7,
ARSF, CRYL1, TXNDC8, ZNF662, MYBPC1, AZGP1, SGCA, TMEM191B, OR2AG1, PDE7B, DRP2, C1orf146, MYO1A, ATP1A4, GYS2, VSIG2, MYL7, TPPP, THEMIS, LHX1, CYSRT1, RLN1, SPHK1, OR1L8, MROH2B,
ATP8B4, C8orf74, OXT, TAS2R19, MYO16, GALR2, FXYD2, DRC5, OR51M1, REP15, HTR3E, CLEC6A, PRDM6, ABCB11, ASIC3, IL7R, TSPAN8, WNT16, BDKRB1, NPIPA6, CATSPERZ, CBLIF, TBXT, TMOD1, SAPCD1,
LTB4R2, SPEM1, BLNK, C6orf118, C1QL2, GPR6, TMPRSS11F, TMPRSS11A, SLC6A19, SOX1, PDE6A, FAM167B, SCN2B, MS4A6E, TAS2R3, ARHGDIB, CFAP45, TLR3, SIM2, OR2AT4, NKX2-6, PCDHA3, COX7A1, PVRIG, LRRTM1,
DRD2, PCP2, LRRIQ3, WFDC9, SLC52A1, CPA3, IL36R, PCDHGA7, ISL2, NOX1, HSPA1L, IL17REL, CCL25, NLRC3, LCT, EFCAB9, DPRX, CXCR6, CTAGE9, IL19, CYP26B1, CT55, SLC38A8, AKR7A3, IGIP,
SERPINB5, SERPINB8, HPGDS, OPALIN, GOLGA8R, CISH, AGAP2, SIAH3, CHRNA1, SLCO2B1, OCM, PLCL1, ZGLP1, EPHA5, PDCD1LG2, ART1, POU3F2, ALOX15B, SUN3, R3HDML, KCNJ15, OR14A2, TMEM86A, PTCRA, CHRDL2,
MMP12, ANGPTL6, A1CF, KCNMB1, ANXA1, IRX5, ECM1, WFDC13, GALP, AGR2, PADI3, NFE2, ISLR2, PADI4, PCDH20, NLRP1, TRPM6, FAHD2A, MIA2, CHRNB2, PDZD4, EFR3A, SLC7A11, ATP6V1C2, NAA40,
CASP2, NFATC1, CEP112, MCM10, SCLY, GLYATL2, UBTF, TMBIM1, NAT2, DRC10, DUSP13B, PPARGC1B, ZNF600, NMNAT2, ZBTB40, TTC7A, AGGF1, SNAPC4, SUMF1, LACTB, HTR1E, PNPLA3, CYTH3, WDR20, ABHD8,
MTOR, SYT6, NREP, DNAJC24, MIB1, UNC79, COL16A1, GPX8, SLC39A10, RNF13, NALF2, LIPE, SSH3, UBOX5, SLC25A24, LURAP1, DKKL1, NEDD4L, H2BC17, TRMT2A, FDXACB1, STMN2

Decreased expression (108):
SYDE1, ZNF862, CCDC159, PADI2, DHX58, ANKRD61, TBC1D9, PP2D1, LYG2, LBHD1, TLR5, TMEM121, EBF3, TEX101, ZMYND12, SFN, SLC5A8, GSTM3, BMP8A, TEKT3, GALNTL6, ARC, ACP3, ADAP1, PRR22,
PIERCE2, PLA2G2C, CRACDL, NPM2, PCDHGA9, CHST5, ITGA11, RAB3GAP1, DECR2, KLB, ZNF516, SSR3, DMXL2, KDM3B, SLC26A6, ZNF33B, NAA60, ECHS1, SLC25A43, REEP6, IKBIP, CHRNE, ZUP1, PANK1, NRCAM,
RNF32, WNT5B, MXRA8, NME8, HRH3, ZNF225, B3GALT4, ZNF346, TOMM40L, MPZ, GLRB, MMP26, RPL7, CASKIN2, RPS15, EIF3I, LRRC42, HSPA4, RGS6, MAPK12, TIMM44, WDR86, FBXO43, NECAB3, ERMP1,
ENO1, RRM2B, CALCOCO1, TNFAIP6, ADPRHL1, FNBP4, HAP1, SH3BP5L, SNRPF, PTPN3, PLEKHG2, UQCR10, ADGRG5, ATG3, IGSF1, KIF6, ELP5, RPL35A, TMED1, MAP7D2, POLR2G, ZFP82, PAN3, PRRC2C, PSMD13,
SRPRB, TENT5B, ITSN1, C14orf93, PLSCR3, GEMIN7, CCDC149, ASAH2B
